# Niclosamide (olamine)_NCI-H661

Organism: Homo sapiens
Source: Harmonizome dataset Tahoe Therapeutics Tahoe 100M Perturbation Atlas
Set type: drug perturbation
Association: gene-drug perturbation associations by differential expression of gene following drug perturbation
Measurement: gene expression by RNA-seq

Niclosamide (olamine) perturbation in NCI-H661 cell line (Tahoe Therapeutics)

Increased expression (100):
- IMMP2L (inner mitochondrial membrane peptidase subunit 2)
- SYT1 (synaptotagmin 1)
- HSP90AA1 (heat shock protein 90 alpha family class A member 1)
- NPAS3 (neuronal PAS domain protein 3)
- FNDC3B (fibronectin type III domain containing 3B)
- ZC3HAV1 (zinc finger CCCH-type containing, antiviral 1)
- RBMS3 (RNA binding motif single stranded interacting protein 3)
- THBS1 (thrombospondin 1)
- PARD3B (par-3 family cell polarity regulator beta)
- PDE4D (phosphodiesterase 4D)
- SIPA1L1 (signal induced proliferation associated 1 like 1)
- ZFPM2 (zinc finger protein, FOG family member 2)
- YES1 (YES proto-oncogene 1, Src family tyrosine kinase)
- ADAM9 (ADAM metallopeptidase domain 9)
- TRIO (trio Rho guanine nucleotide exchange factor)
- AKAP13 (A-kinase anchoring protein 13)
- ZFAND3 (zinc finger AN1-type containing 3)
- RABGAP1L (RAB GTPase activating protein 1 like)
- MDN1 (midasin AAA ATPase 1)
- RPL19 (ribosomal protein L19)
- EEF2 (eukaryotic translation elongation factor 2)
- NCAM2 (neural cell adhesion molecule 2)
- ERBB4 (erb-b2 receptor tyrosine kinase 4)
- RAPGEF2 (Rap guanine nucleotide exchange factor 2)
- CUX1 (cut like homeobox 1)
- HSPH1 (heat shock protein family H (Hsp110) member 1)
- RPS4X (ribosomal protein S4 X-linked)
- MED12L (mediator complex subunit 12L)
- CARD16 (caspase recruitment domain family member 16)
- SEMA3A (semaphorin 3A)
- EIF5AL1 (eukaryotic translation initiation factor 5A like 1)
- CSMD3 (CUB and Sushi multiple domains 3)
- RLIM (ring finger protein, LIM domain interacting)
- CCND1 (cyclin D1)
- PTK2 (protein tyrosine kinase 2)
- HSPA9 (heat shock protein family A (Hsp70) member 9)
- U2SURP (U2 snRNP associated SURP domain containing)
- WDR43 (WD repeat domain 43)
- HSP90AB1 (heat shock protein 90 alpha family class B member 1)
- SLIT2 (slit guidance ligand 2)
- RPS23 (ribosomal protein S23)
- DNAJB1 (DnaJ heat shock protein family (Hsp40) member B1)
- DNAJA1 (DnaJ heat shock protein family (Hsp40) member A1)
- SH3RF2 (SH3 domain containing ring finger 2)
- CDH4 (cadherin 4)
- NAV3 (neuron navigator 3)
- BAZ1A (bromodomain adjacent to zinc finger domain 1A)
- EPB41L2 (erythrocyte membrane protein band 4.1 like 2)
- LMNA (lamin A/C)
- PSMD3 (proteasome 26S subunit, non-ATPase 3)
- ADGRV1 (adhesion G protein-coupled receptor V1)
- MCM3 (minichromosome maintenance complex component 3)
- DCUN1D4 (defective in cullin neddylation 1 domain containing 4)
- HBS1L (HBS1 like translational GTPase)
- BDP1 (BDP1 general transcription factor IIIB subunit)
- CORO1C (coronin 1C)
- INHBA (inhibin subunit beta A)
- ANK2 (ankyrin 2)
- SOX5 (SRY-box transcription factor 5)
- CDK6 (cyclin dependent kinase 6)
- KTN1 (kinectin 1)
- PRR16 (proline rich 16)
- SPAG9 (sperm associated antigen 9)
- GNB1 (G protein subunit beta 1)
- LRPPRC (leucine rich pentatricopeptide repeat containing)
- STIP1 (stress induced phosphoprotein 1)
- TBL1XR1 (TBL1X/Y related 1)
- RPL10A (ribosomal protein L10a)
- HIVEP2 (HIVEP zinc finger 2)
- EGR1 (early growth response 1)
- TJP1 (tight junction protein 1)
- ELOVL5 (ELOVL fatty acid elongase 5)
- HERC2 (HECT and RLD domain containing E3 ubiquitin protein ligase 2)
- GSE1 (Gse1 coiled-coil protein)
- MACF1 (microtubule actin crosslinking factor 1)
- RERE (arginine-glutamic acid dipeptide repeats)
- IPO7 (importin 7)
- SERBP1 (SERPINE1 mRNA binding protein 1)
- ZNF462 (zinc finger protein 462)
- SLC7A1 (solute carrier family 7 member 1)
- WNT5B (Wnt family member 5B)
- ACACA (acetyl-CoA carboxylase alpha)
- RPLP1 (ribosomal protein lateral stalk subunit P1)
- ECPAS (Ecm29 proteasome adaptor and scaffold)
- HSPA1A (heat shock protein family A (Hsp70) member 1A)
- PRRC2B (proline rich coiled-coil 2B)
- KAT6A (lysine acetyltransferase 6A)
- ORAI2 (ORAI calcium release-activated calcium modulator 2)
- UBE2V1 (ubiquitin conjugating enzyme E2 V1)
- SNX29 (sorting nexin 29)
- IL1RAPL1 (interleukin 1 receptor accessory protein like 1)
- BAZ2A (bromodomain adjacent to zinc finger domain 2A)
- RCC1 (regulator of chromosome condensation 1)
- BRCA1 (BRCA1 DNA repair associated)
- TENM3 (teneurin transmembrane protein 3)
- MYCBP2 (MYC binding protein 2)
- RIGI (RNA sensor RIG-I)
- GPBP1 (GC-rich promoter binding protein 1)
- LOC102724023 (glutamine amidotransferase class 1 domain containing 3B)
- WRN (WRN RecQ like helicase)

Decreased expression (100):
ZNF292, HSP90B1, RPS2, PEG10, HNRNPU, TOP2A, CDH10, COL3A1, ITGB1, BMPR2, WSB1, ARL6IP1, SNX6, KDM3A, PTMA, TSC22D2, OGA, COL11A1, VIM, NUCKS1, UACA, SRP54, PDGFC, PGK1, GPC3,
HMGB2, NCOR1, NCKAP1, UBR5, PRKDC, RPS16, CALR, HSPA5, PCLO, HNRNPK, BACH2, CDH6, SOX2, PDIA3, LDHA, ERO1A, HYCC1, ROBO1, R3HDM1, P4HA1, PRKD1, AP3B1, TPX2, THOC2, KDM5B,
CKAP5, RAD21, ARB2A, CDC73, COL1A2, AP2B1, MYH9, ZNF217, BBX, ENAH, TMSB4X, RASAL2, ARHGAP15, ENO1, CFL2, TAF1D, ADGRL2, CTNNB1, DYRK1A, PUM2, RAD51B, RLF, SLC5A3, NTM, RBPJ,
CEP192, PHF3, MAP4, RFPL4B, CALM2, TMEM165, PICALM, CENPF, ABI2, ADAM10, UBE2D3, BNIP3, RPL7, KMT2E, CADM2, NPM1, SETD5, KHDRBS1, UBC, RBM39, HNRNPR, RPS12, CUL4B, PPP4R1, NUSAP1
